Organism: Homo sapiens
Source: Enrichr library LINCS L1000 Chem Pert
Set type: genes differentially expressed after treatment with a drug or compound
Resource: https://clue.io/

Up-regulated or higher (158):
ABAT, ABHD4, ACP1, ACTN2, ADH5, AGFG2, AK2, AKR1C2, ALG8, ALMS1, AMT, AMZ2, ANP32A, ANXA11, APEH, APOE, AQP5, ARHGAP28, ARHGEF3, ARID4B, ASB4, ASCC1, ASIC2, ASRGL1, ATP11B,
ATP2B3, ATP6V0A2, ATP6V0E1, BATF, BCKDK, BID, BMAL1, BTF3P11, C1orf56, C2CD5, C5, CA12, CA14, CACYBP, CALM1, CASP1, CASP6, CBFA2T2, CCDC144A, CCDC33, CCDC40, CCL19, CCL25, CDHR1, CDKN1B,
CELA2B, CEP76, CEP83, CEP85, CFAP45, CHEK1, CHRDL1, CHRNA9, CHST5, CIZ1, CLN5, CLTA, CNTN1, COL1A1, COQ8A, CPED1, CR2, CRISP1, CRTAP, CTF1, CTTN, CXCL10, CXCL11, CYP2W1, DCAF10,
DECR2, DENR, DLEC1, DLGAP1, DLGAP4, DNAH9, DNMT3L, DPM2, DSG2, DYNC2LI1, EDEM3, ENSA, EP400, EPAS1, EPN2, EPOR, EPPK1, ERLIN1, EZH1, FAIM, FBXL6, FRS3, FXR1, GADD45A, GAR1,
GDI2, GGA2, GLO1, GLP2R, GNB5, GNG5, GOLGB1, GPR12, GREM2, GRID2, GULP1, HAX1, HBB, HEBP1, HLF, HLTF, HNRNPH2, HNRNPUL2, HSD17B11, IGF1R, IL22RA1, INF2, ING1, ITGA8, ITSN2,
JUN, KDM3A, MAIP1, MAPKAPK5-AS1, MNAT1, MSH6, NAXD, NOSIP, NOTCH1, NPR2, OSER1, OXA1L, PCDH7, PKP3, PLS1, POLD4, POLE2, PPIL2, PRKAG2, PSMA7, REX1BD, RPA2, RRP8, SLC27A3, SMC3,
SNCA, STX1A, TFDP1, TPM1, TRIM13, UBQLN2, VAV3, VWA7

Down-regulated or lower (47):
- AASS (aminoadipate-semialdehyde synthase)
- ABCA4 (ATP binding cassette subfamily A member 4)
- AKAP13 (A-kinase anchoring protein 13)
- AMD1 (adenosylmethionine decarboxylase 1)
- ANO10 (anoctamin 10)
- APC2 (APC regulator of Wnt signaling pathway 2)
- ARL6IP4 (ARF like GTPase 6 interacting protein 4)
- ATP6AP2 (ATPase H+ transporting accessory protein 2)
- AURKA (aurora kinase A)
- BBLN (bublin coiled coil protein)
- BCL6 (BCL6 transcription repressor)
- BLCAP (BLCAP apoptosis inducing factor)
- BTRC (beta-transducin repeat containing E3 ubiquitin protein ligase)
- CALU (calumenin)
- CCKBR (cholecystokinin B receptor)
- CCNC (cyclin C)
- CDC27 (cell division cycle 27)
- CDH17 (cadherin 17)
- CLDN18 (claudin 18)
- CNOT4 (CCR4-NOT transcription complex subunit 4)
- COX7C (cytochrome c oxidase subunit 7C)
- CPA2 (carboxypeptidase A2)
- DCAF8 (DDB1 and CUL4 associated factor 8)
- DDX5 (DEAD-box helicase 5)
- DSP (desmoplakin)
- DYNLL1 (dynein light chain LC8-type 1)
- EHD2 (EH domain containing 2)
- ELK4 (ETS transcription factor ELK4)
- EPS15 (epidermal growth factor receptor pathway substrate 15)
- FERMT2 (FERM domain containing kindlin 2)
- FGA (fibrinogen alpha chain)
- FKBP1A (FKBP prolyl isomerase 1A)
- GRAMD4 (GRAM domain containing 4)
- HUS1 (HUS1 checkpoint clamp component)
- IFT122 (intraflagellar transport 122)
- IL16 (interleukin 16)
- IQGAP1 (IQ motif containing GTPase activating protein 1)
- KCNJ12 (potassium inwardly rectifying channel subfamily J member 12)
- NOX4 (NADPH oxidase 4)
- NR4A2 (nuclear receptor subfamily 4 group A member 2)
- PAGR1 (PAXIP1 associated glutamate rich protein 1)
- PRR5 (proline rich 5)
- SEC23A (SEC23 homolog A, COPII component)
- SKIC2 (SKI2 subunit of superkiller complex)
- SNHG20 (small nucleolar RNA host gene 20)
- SYNRG (synergin gamma)
- ZNF10 (zinc finger protein 10)

Gene set: CPC006 HCT116 6H-cay10594-20.0
